# NCAPD3

Organism: Homo sapiens
Source: CM4AI KOLF21J CRISPRi Gene Perturbation Atlas, Harmonizome

Up-regulated genes (231):
ABCG8, ACE2, ADAM12, ADCY4, ADRA1B, AGAP4, AIFM3, AK8, ALDH1L1, ALMS1, AMDHD1, ANK2, ANKRD55, ANKRD62, ARHGEF38, ARRDC2, ASCL3, ASIC4, ATP2B3, ATP8B3, AURKC, BCAN, BDKRB2, BEST1, C12orf71,
C1QTNF9, C2orf66, CA9, CCDC80, CD200R1L, CD52, CDX1, CERKL, CERS3, CFAP141, CIMAP1D, CIMAP3, CMPK2, CNTN5, COIL, COL11A2, COL17A1, COL20A1, COPS8, COX6B2, CRIP3, CTF1, CTNND1, CXorf49C, CYP4Z1,
CYSRT1, DARS1, DCPS, DEFB131B, DLK1, DMP1, DNAH8, DNAI7, DRC10, DYNLT4, DYSF, EGFR, EHMT1, ENPP3, ENPP6, EQTN, ERMP1, ESAM, ETV2, EXTL1, F2, FAM178B, FAM209B, FAM9B, FBLN5,
FDX1, FIZ1, FKBP1C, FKBP2, FNDC5, FOXA2, FOXN4, FUT6, GABRB1, GARNL3, GBP3, GFRA3, GGN, GLB1L, GPD1, GPM6A, GPR50, GRIN1, GRM2, GTSF1, H1-6, HES3, HHEX, HIBCH, HID1,
HORMAD1, HPCAL4, HTR3E, IFT70B, IGSF1, IGSF23, IL17F, IL25, IL31RA, IRGM, IZUMO1, KCNA5, KCNAB3, KCNJ8, KCNRG, KLHL17, KLHL31, KRABD3, LAMB1, LAMC3, LGSN, LHX1, LOXL4, LRRC36, LRRC73,
LRRIQ3, LRRIQ4, LRTM3, MAP3K14, MAPK8IP2, MED7, MEIS1, MGAT4D, MTMR6, MYH1, MYLK2, NAP1L4, NDRG4, NGFR, NIBAN3, NIPSNAP3B, NLRP11, NRROS, NUDT18, NUTM1, NUTM2G, OGG1, OR2AG1, OR2D3, OTX1,
OVGP1, P2RY13, PADI4, PCDH12, PCDHA1, PCDHAC2, PCDHB12, PCDHB14, PDCL2, PGBD4, PHF24, PHOSPHO1, PI15, PIGU, PKD2, PLA2G4B, PLAC8, PLCXD3, PLEK2, PLGLB2, PODN, PRPF4, PSCA, PSMA8, PTGDR2,
PTGER3, PTP4A1, PTPN7, PTX3, PXT1, QRFPR, RADX, RGPD1, RGS14, RHOJ, RHOXF2, RIMBP2, RNASE6, RTL5, S100A1, SACK1B, SAMTOR, SDS, SHC4, SHTN1, SLC38A8, SLC46A3, SLC5A7, SMPD2, SNCB,
SP7, SPATA12, SPIRE2, SSTR1, SYNGR4, TACSTD2, TAS2R46, TGM3, THAP10, TMED6, TMEM132D, TMEM253, TMEM269, TMEM82, TMF1, TPTE, TRIM3, TRPC7, TRPM2, TSC22D4, TSKU, UBE4B, UPK1B, UPK2, VSX1,
VXN, YIPF6, ZEB1, ZNF524, ZNF556, ZSCAN30
